GRIN3A knockdown 96h HT29
Homo sapiens, Enrichr library L1000 Kinase and GPCR Perturbations

Set type: genes differentially expressed after knockdown, knockout, mutation or overexpression of the named gene
Resource: https://clue.io/

Up-regulated or higher (300):
CST4, H4C13, MOGAT2, TSC22D4, CFAP43, DBP, CDKL5, TMEM59L, BMS1, RASGRP3, DNAH9, TGFB1I1, ADAMTS13, PML, TMEM158, ARR3, ZNF32, ADGRE5, NCOR2, HMGXB4, INPP5J, ASMTL-AS1, SOX18, HTR4, SWAP70,
ANP32A, MAP2K6, RAB31, KLK15, TRIM46, STYXL1, GPR4, AAR2, PCDH11Y, MMP17, C3orf36, DOT1L, MRPS18A, HCFC1, PPP2R5A, VILL, H3-4, CYP17A1, MOSPD3, ZNF235, GP9, RLN1, SDK2, SGK2, CA6,
FLG, GAD2, TCTN1, PCCA, MOB3B, LY6G6E, GRIP2, BRF1, OXSM, STN1, TERT, TMEM40, TRD, PHLDA2, SLC38A1, KMT2D, SLC28A2, MSN, DRP2, WDR7, IGHMBP2, ARL15, GABARAP, RAP1GDS1, PIK3R5,
MAP2K5, C14orf93, ARSD, EAPP, GDF2, FOXE3, LEPROTL1, CCAR2, SLC25A38, GIPR, ABHD14A, KCNJ9, EEF1A1, C9orf40, E2F2, GK3, TOMM70, EVX1, SQOR, SBNO2, RAMP2, DYRK3, ZC3H15, MIPEP, SARDH,
SIGLEC7, TTC38, HNF1B, KCNK13, GJA3, KCNV1, NEUROG1, SGF29, HES1, RPS10, SPDEF, PMPCA, TMEM131, RASAL1, CUEDC2, COQ8B, ZNF3, CRX, ERI2, ABCA3, GPR32, TNP2, CASP5, MORN1, ITGA2B,
SLC5A4, FGF4, MYH13, SNW1, KCNB2, GPT, NECAB2, KCNJ15, RCVRN, TUBA3D, U2AF2, DNAJC15, DKFZP434A062, OR10C1, CYLC1, XAB2, SQLE, FRMPD1, OR2H2, RAB33A, CD300C, ABCF3, ZBTB44, POLR3C, ACOX3,
PRCP, NADSYN1, NKX2-1, TTC12, OXCT2, DCAF4, GLI2, MISP, PTGER3, NECTIN1, ZNF197, BAHCC1, MAP6D1, PDCD11, NFKB2, KRT9, ZBTB7B, OCM2, ALX1, ELOC, PNP, VHL, KCNQ1DN, TSR1, NOL12,
CBX5, PCBP2, NF2, SPPL2B, EMILIN2, UBE2K, TBC1D2B, ZNF408, TSEN2, GFRA3, SYNE3, TLX2, APH1A, FKBP14, XYLB, CRYBB2, MAPK4, TLE3, ZDHHC14, MOK, FGF16, ORC3, TNNT1, NOS1, TAF1C,
DKK3, CCDC40, CDKN2D, RXFP3, TCF25, CABP2, TRIM28, RPL23A, RS1, PARVB, CAPN15, CRYBB1, PDCD10, IPCEF1, NHERF4, CSN3, MAD1L1, IMPG1, GFI1, POLDIP2, ELP6, UROS, DHX38, HOXD3, KCNE1,
KRAS, UCP3, CSHL1, BTG4, FUS, NRIP2, PSMA3, CDK19, CSH2, CTDSPL, VPS53, ANXA2P3, RPS3A, CCDC134, CD1C, TMEM70, LIMK1, XPNPEP2, PMFBP1, COPS5, FES, EEA1, GK, CEND1, WNT5A,
PHLDA1, GRIN2A, TRAPPC9, SPTSSA, FOSL2, SLC12A6, IRF2, ZNF771, OCLM, GLS, CYP2F1, CBLB, IVD, AIRE, ANKLE2, MINDY3, NUDT21, TREH, HNRNPUL1, KDM4C, SAXO6, CCDC144A, TNFRSF8, LY9, ZNF710,
THAP3, TPT1P8, HES2, M6PR, HPD, HNRNPU, MED27, SERPINB8, MAP1A, HAX1, BMP1, DELEC1, AFF2, GJB4, TPP2, WWOX, RPL32, CXCR2, TESPA1, GRM2, HSPA6, PRKACG, FAM76A, TAL1, DOCK5

Down-regulated or lower (300):
DPYSL4, NR1H3, PGM1, CAST, PRKAR2A, VPS28, TIMP3, ELF2, RSRC2, RBMS3, MIF, BAIAP2L2, MRPL52, PEX1, COX6A1, CNOT4, DENND2D, DCAF8, NCOA6, MGAT4A, CACNB2, MED14, HLA-G, TTC13, DIAPH1,
NR2C2, KDM4D, GNRH1, TLK1, CSRP1, ATP2A2, MFAP4, HYDIN, LRRN2, EMSY, TRMT9B, LOC647070, NRDE2, HLA-F, RB1, ASTN2, MED31, RNF185, SLC39A9, ARHGEF40, NCAM2, FH, NAA40, ABAT, PLEC,
PGD, DPY19L2P2, TBCCD1, GIGYF2, SEC61A1, MTOR, LTC4S, PHTF1, SOS2, HEXIM1, FEM1C, GINS3, SLC9D1, BCAS2, HERC4, CD38, KIAA0087, ANKRD36, INE1, RAB6A, TJAP1, RPL19, SPSB3, GRIA1, CCR6,
HLA-E, TTLL5, DSN1, OR52A1, EEF1G, GLP2R, MAP3K2, VPS4A, HTR1F, LRIG2, KANK3, H6PD, SH2B1, ZBTB39, MTR, FANCE, ESRRB, EIF1, RTN4, PSG11, DAG1, TYMS, SRR, PUM1, CTRL,
ITM2C, ZHX3, PSMB2, DHX57, OSGEPL1, PI4K2A, BMP4, RIC8B, APC, ELK4, TRAPPC3, PRKACA, FSTL1, TSPY1, ARHGAP1, PTTG1IP, MYL12A, CPS1-IT1, KRT37, ZNF767P, NDRG3, URGCP, WWC3, KYAT1, RUNX1,
PRSS3, PLPPR2, NISCH, RHOD, H2AC13, EIF5, TGFB2, ZCCHC4, MEN1, TMED9, TFIP11, GPR161, PTPN2, TRIM17, ZNF711, TUBA4A, SPRR3, CDC5L, DSTNP2, IFNA10, GPR75, OR5I1, TMOD3, PLXNA3, GDAP1,
FBXW11, LCN1, BSG, AFF4, SHFL, TAF6L, FBRS, RSBN1, APOL2, RANBP9, TMEM143, DPY19L1P1, KDM5B, CPSF1, CASP9, GOLGA1, DCLRE1B, TEX41, RRH, EDA2R, SPN, RPA1, CBLL1, SHC1, ZNF562,
PIAS2, FZD8, NEU2, C2orf68, PROZ, ADAM15, SPINT3, ISOC2, MIA3, AMELY, PCDHGC3, ATP5F1A, PRPF38B, SCN4A, KPNA5, IGFBP1, SAMD4A, ENO2, KMT2A, STAU1, OBSL1, GNMT, SNX5, ART4, SECISBP2,
GPX3, SNTB2, PRPF3, ZNF211, SH3GLB2, DELE1, PID1, SMC4, LOC100286895, ZNF41, SCIN, REEP5, RAB28, ZNF507, HSP90B1, PPAN, PSMC3IP, TOPORS, KIR3DX1, TLR1, CP, USP49, UBE2D2, TPCN1, DLG1,
TAFAZZIN, MAST1, PRTN3, CES3, HCG4, OTUD7B, LRP1B, TK2, SLC25A16, HINT1, KIF1A, TMEM140, MALT1, MYCT1, OTOR, PDAP1, ZFYVE26, SNTG2, NEB, OSGIN2, MYOZ1, FUBP1, STMN1, DSTYK, TMEM259,
MRPL57, CEP41, PCGF3, MACF1, PTPN14, EPB41L5, SYNE2, NDRG4, SNRPN, NPDC1, XIAP, KRT84, EIF4ENIF1, REPS1, RAD52, FRZB, SNX29, H3-3B, TLE1, ERC2, PRIM2, POLD4, CEP57, STATH, NCKAP1,
DGAT1, ATF4, TAF12, CDKL1, ZNF345, FGD2, WDR26, SEPTIN8, PIMREG, SCAND2P, HMGCS2, STAT1, TBX2, CHST7, CDADC1, GON4L, GABBR1, CDC14A, NDST1, PDCD1, COMMD9, TMEM214, MPZL2, NASP, WASHC5
